# GSE201309 1 V 8 MATRINE HUMAN

Organism: Homo sapiens
Source: Enrichr library RummaGEO DrugPerturbations 2025
Set type: genes differentially expressed after treatment with a drug or compound
Resource: https://rummageo.com/

Up-regulated or higher (702):
ZNF302, GBP2, MALT1, ADGRB1, FADS2, CALHM3, SCGB1D1, QTGAL, LAPTM5, HOXA10, MMP14, ARHGDIB, NEMP2, MAP3K13, RASA3, RPS6KA1, MAP4K1, ARF6, EDIL3, RNASE2, SLC16A3, TGM5, ARHGEF2, CNPY3, CHTF8,
DEF6, RECQL, TRAF3IP3, BAHCC1, SIRPG, EXO5, GPHRB, RBMS2, SIGLEC5, HERC5, CTSC, PTPN7, EXOSC6, TFDP1, TTC31, GLRX, TTYH3, ABR, CD300LF, SDCBP, PTPRA, HMGCS2, BCL2, ARRDC1, DERA,
HSD17B11, BCL2A1, ANXA6, TMEM243, TBC1D3, ELF4, EMP1, SCAMP2, SUPT16H, KCNN2, STK39, PATZ1, IL1RN, SH3BP1, FCN1, RNASE6, STK24, VPS26B, ARHGAP27, SLC41A3, UBL3, SYK, INIP, PCDHB11, ASMTL,
IRF7, IFT80, RXRA, ANKLE2, NFKBIA, TRIB3, ST3GAL1, CLEC5A, CEBPG, TSPOAP1, MAGED1, NUCB2, UBR7, FOSL2, FYRD1, LCP2, ATF5, PEG3, SARAF, OLIG2, PRR11, CEP57, CENPS-CORT, CHAMP1, TMBIM6,
SOBP, COPG1, DPP3, ITLN1, CXorf38, HLA-E, CCDC69, CACHD1, BIN2, UBTD2, RTN4R, RHBDF2, FAM168A, TBC1D1, N4BP1, RAB20, ATF3, DBNL, NFKB1, SNX20, AP1S2, ATP6AP1, DPF2, ARHGAP25, ARPC2,
FUT7, ZSWIM9, SYVN1, TDRD3, SLCO4A1, VPS4B, NRROS, LMO4, ALAS1, MICAL1, TBC1D2, TWIST1, TRIM38, PLXNB2, TBC1D3G, PACS2, SMOX, HJURP, DUSP18, SLC25A29, SLC22A9, TNFRSF1A, TLNRD1, CDK19, LRRC57,
TK2, CLN5, FAM53B, SPATA20, KDSR, CYLD, PLCB2, SIRPA, SIGMAR1, ZNF528, ANPEP, OLIG1, NME8, SPPL2B, ELMO1, SNX10, EHD1, ZNF671, HVCN1, SBF1, ZNF319, RTL3, KCNAB2, CHMP2B, GALNS,
PCDHGC5, PITPNM1, DUSP6, P2RY8, RNASET2, VGLL4, POLI, GCLC, TMEM127, ERLEC1, IFIH1, TJAP1, SUN2, CD86, PMFBP1, ADGRG5, MTARC2, KRT86, SOX4, SLC15A3, ERCC5, PLCG2, CASP7, NXPE3, ZNF266,
BCL11B, LACC1, PYGB, ARMCX3, CYSLTR1, PLEKHO2, MYEF2, C21orf58, IL10RA, ITGA5, OVOL2, ATP6AP2, AKAP17A, ARHGAP45, NHERF1, MCMBP, MEF2A, CDKN2B, TRIOBP, IL2RG, ATXN10, KLHL2, TLE4, CD33, MCTP2,
GPT2, RBBP8, APMAP, VEGFA, FGR, OSBPL7, GNG2, MBD1, SLC2A3, HOXA13, RACGAP1, FUT4, PRNP, ZNRF1, MOXD1, CASP1, MSANTD4, GPR84, HOXA7, ITPKB, LITAF, LKAAEAR1, ORAI1, M6PR, SRPRA,
STK10, MX2, GOLM1, TRIM56, RAB8A, CERK, SELPLG, ACSL5, MEF2D, DNM1, DHCR24, CACNA2D4, SLC43A1, CD37, CPE, ZNF710, IFI16, RHOF, HSPA5, CBX4, ZC3H12A, ZNF84, CHST11, HAAO, CDPF1,
NEIL3, ABRACL, STBD1, RNF44, BORA, FAM111A, MAP4K2, SH2D3C, SKAP2, ADAM8, IQCB1, HERPUD1, INAVA, CHKB, TNFRSF13C, DMAP1, NFE2L1, SLC7A8, CD47, RRM2, EBF3, ABHD3, SCPEP1, LASP1, OSBPL5,
WAS, PRDM8, ABCC10, EZR, SPEG, MON1B, SLC27A3, RAB44, GPR180, TBC1D8, HLX, FOXM1, PTPN22, LMF2, SEC31B, TNFSF10, PTGR3, CHAC1, TFE3, ADARB1, CARD16, RHEX, ARHGAP15, ZFP36L2, ADORA3,
CDIP1, MAPK8IP3, SURF4, RNF19B, CD82, PKN1, FAM171B, SLC20A1, QPCT, PAX2, INPP5D, SLC1A4, RCBTB2, HCLS1, DHCR7, SRGN, STC2, LPXN, PGM1, FPR2, CHST12, LTA, SEC14L2, CCDC88B, CD244,
ARHGAP4, TOX4, PDK3, TAGAP, SMAD7, VPS39, KLF6, PRKCD, GPAT3, NHLRC3, IDUA, KIF18B, KLF13, SPACA9, PPP1R18, MMP28, ARHGEF40, CSRP1, TMEM39A, ATP2A3, POLGARF, WDR1, NADSYN1, CALM1, NRN1,
SPNS2, SQSTM1, MYADM, ASXL3, ITM2B, POLDIP3, RTN3, ATP12A, VAV1, ZNF419, TM7SF3, VLDLR, DOCK2, TRIB1, HMGCS1, IRAG2, RND3, MANBA, CXCL8, LRRC8D, DUSP10, METAP2, ZXDC, IRF2BP2, WNT8B,
BHLHE40, PTK2B, TNFRSF10B, MAU2, YWHAB, CD69, HSD17B12, GTSE1, FAM107B, EMILIN2, CMTM3, OPRL1, SMAD2, C3, PTGS2, BHLHE41, FXYD6-FXYD2, VIM, ACTG1, TSPAN5, STK17B, CBR3, ORAI2, PCDHGA5, RAB6A,
NLRC5, KLHL36, CEACAM21, MAN2B1, SLC38A10, MFSD6, TREM1, PLEK, ADPGK, NAAA, CENPI, RHOBTB2, AKNA, SEMA7A, FGFR1, RNF125, NCKAP1L, HINFP, CDH24, TRIM26, ARMH3, SHC3, TNFAIP3, VCP, IRF2BPL,
DOK3, MEX3C, SHKBP1, CLSTN1, MYBPH, PGBD5, TOM1, TGIF1, CUL7, TUBGCP3, ZMYND12, GAS1, ARHGAP30, MAP3K3, GTPBP2, PYGL, PLAAT5, CTSS, GPR108, POLM, CXCR3, TMEM71, CEP55, SHCBP1, PCID2,
PCDHB9, RGS18, ARL6IP1, TRIM8, ING5, ASB2, DUSP5, ERO1A, CCZ1B, PCDHB10, RTL5, SRF, ADGRE5, CPO, SFI1, TBC1D2B, USP5, CCNG2, BTBD2, GPR160, MICALL1, ABTB3, GAS7, INPP5A, IFNGR1,
MILR1, FCAR, SREBF2, LRP10, ZBTB18, FBXO33, YIPF5, CPLX2, GPR34, PTPN6, UBE2J1, CD53, GUCD1, TNFAIP2, NPTN, PDE7A, STIM2, ACSL1, TREML2, BASP1, IMPACT, SC5D, IKBKE, SLC41A2, VAT1,
RRBP1, NOG, MTHFD2, ZNF513, FES, CYB5B, SMIM3, IL17RA, PAPSS1, C22orf23, GBA2, STOX2, SYNE2, ITGAM, C19orf38, DDAH1, DKK2, PRR33, LAMP2, SLC37A1, TPM4, ST3GAL4, KLHL42, BRI3BP, PLXND1,
CD4, BMF, CSF2RA, GGCX, GLRB, MGST1, S100A3, ALOX15, LIMK1, PSD4, TTC5, PCDH8, PTPN9, GLIPR1, VPS18, TTC7A, PFKL, HOXA9, GRK2, TUSC1, TP53I11, MOB3A, FANCI, FMNL1, FOCAD,
FAM219A, PHF11, SH3KBP1, LIN7A, ID2, VSIR, PREX1, SUFU, ATXN3, TRPM2, RASGRP2, LDLRAD4, FNBP1, USP4, NEK6, RELL1, PYHIN1, SPRY2, SSR1, PCDHGC3, STAT6, GRIK3, LRP3, ZFAND3, NLRX1,
SH3TC1, CAP1, ZFP90, TNK2, SH3RF3, EFHD2, DHRS7, CMTM2, SV2A, TNIP1, HS6ST1, TTC13, SKA1, RAC2, RAVER2, INSIG1, PLAU, BCL11A, RNF130, TMX4, AARS1, SHISA3, GMIP, HOXD12, RFX2,
TMC8, GOLGA8O, ITGB7, RGS19, PKM, AP1M1, MAFG, PSAT1, USP18, CTDP1, ETV5, ACVR1B, ANXA5, RASSF3, PRDM13, TASL, MEST, UNC119, RET, CYTH1, TREML4, LINGO3, TBX20, ENC1, S100B,
LPCAT1, RASGRF1, PRDM5, GALNT1, NPHS1, CDCA7L, STK11IP, LAMP1, MYO1F, SMAP1, AP1G2, MTMR14, CXCL10, SETD7, FBXO16, C2orf81, NFKB2, ITGB2, PARVG, PPP6R1, PHTF1, IFT27, HCK, OSTF1, DGKD,
CA2, RBPJ, NFKBID, PCSK7, KCTD12, PDLIM2, CLIP2, DENND10, EFNB2, WDR90, GNAI2, SLC12A7, SERPINB8, INPPL1, NSMAF, ZCCHC3, PMAIP1, VDR, MOB1A, PLPP5, HNRNPUL2, VEZT, ASCC2, LRRC66, NCAPD3,
SPRING1, TBKBP1

Down-regulated or lower (669):
ERGIC1, SHROOM1, RIOK2, BLMH, GART, STAU1, LTBP4, SLC2A1, SPTA1, SOD2, IPO13, LRRFIP2, PPM1F, LZTS2, EIF3J, NHERF2, CEMIP2, RBFOX2, HSPB2, SMIM15, MLXIPL, PWP2, C16orf95, BAIAP2L1, SDF2L1,
PDE4DIP, DHX33, DNAJB6, JAG2, PER3, DIRAS1, PIGU, MSL3, SOAT1, PTP4A3, RORA, SAGE1, ELL2, NOL8, FUCA2, DMPK, SERPINH1, COA7, MYO1D, OSBPL6, GALNT5, ESPN, ZNF777, PAICS, ALDH1A2,
EIF3E, DGCR2, MEN1, CD163L1, CNN1, ST8SIA6, ATAD3B, PHF13, AKR1C1, WDR6, LRRC61, ARHGAP6, ARTN, SLC4A2, TOP1MT, DNAAF3, FXN, GLB1L2, TMEM161A, PFKFB4, THAP7, PDCD2, RHOBTB1, SPTLC2, PPAN-P2RY11,
NSMF, LTBR, CSE1L, MAGEC1, TSLIG3B, TSPO, APOBEC3C, UBE3C, LONRF2, MFSD2B, OPLAH, MAK16, HSPA1B, GPSM1, LONP1, ABCB10, SERPINF1, KIF13A, KLRF1, FCF1, CCDC28B, MTHFD1, PSEN2, PLOD1, MEIS1,
ZNF74, C6orf89, CAND2, FOXD3, APBA2, MMACHC, DESI2, ARFGAP2, HTATIP2, FGFR3, ISYNA1, ADD2, CTXN1, PLCG1, TPM1, SPATC1L, CD59, COQ8A, REPIN1, PSMD12, GALNT2, RAB11FIP5, PXDN, PLBD1, GABRQ,
FAXDC2, ZC3H15, AGK, ASH2L, CFAP251, FBXO10, VWDE, COMMD9, SMIM1, NSUN2, H3C7, SNTA1, MAGEA1, TTC32, NOC2L, MFGE8, SLC6A8, ZNF608, MBLAC2, CLCC1, ALDH4A1, DHX32, LINGO1, MRPS27, SCRIB,
SYAP1, KYNU, UAP1, COMT, SELENOW, GIPC1, HOMER1, CKB, KRABD1, MXRA8, MYH10, HSP90AA1, SEPTIN8, TMX2, NANOS3, ZNF43, EN2, HSPA4, LDHD, CHCHD3, MINK1, TSKU, ABCA3, SYNGR3, EIF2B3,
HEPH, USP15, HDDC2, STAP2, SACK1H, MAGEA12, TUBA3C, ZNF276, ZFPM2, CPEB1, PRPF38B, DDB1, KNOP1, AQP10, SLC9A2, GNB1L, CTSL, CPXM1, TERT, GTPBP4, CTCFL, TGM2, STAM, ELAC2, SLC25A37,
DHRS11, TBPL1, PSMD5, GRWD1, ZNF629, TAC4, NBAS, UBAC1, TMEM231, RAB13, SSX2, TFPI, TRUB2, NLRP1, UBXN8, DVL1, HAND2, NDRG2, FOXA2, NCAM2, TTC27, MAGI1, TFDP2, LOC102724560, YDJC,
SSX2B, RHEB, LRRC59, ZNF512B, FAM178B, RNF207, PLOD3, IMMP2L, FECH, POLR3E, PSMD11, AGRN, ZNF706, OR52D1, BPGM, C8orf33, TLCD4, ZNF282, H2AC6, STARD8, PUS7, SOD3, PPIL2, UBL4A, SPHK1,
ELOA, CCDC66, H2BC4, ABCF2, GKN1, DUSP21, B4GALT3, BTNL9, NHSL3, ARHGAP24, AIFM2, C1QBP, RPP25, SLC39A4, SUPV3L1, ERC2, SLC22A23, ZC3HC1, MCCC2, IFRD2, PDLIM1, SERPINB6, TCAF1, CNOT10, GTF2H2C_2,
INTS10, F2R, LTBP1, ARL4A, PYCR3, USP20, UBXN2A, METTL2B, PLIN2, CPSF1, CMBL, HSPD1, CHST2, CCT6A, MST1R, GATA5, CCDC86, MAPRE3, MPZL1, ZDHHC9, PIWIL4, AK4, TMEM164, VAMP3, WDR77,
CPED1, TCF7L1, RSL1D1, RRM1, TRIP10, ETF1, NR2F6, DPH2, PHLDB1, FBH1, MYC, PSME3, DYNC1LI1, GNL3, DHX37, DMTN, UNC13B, NUP205, RCL1, SLC25A23, H2BC12, KDF1, WDR48, FAF1, VKORC1L1,
ARRDC3, COPS2, TONSL, LARS2, FNBP1L, LDB2, WDR3, DHX30, CDH18, REXO2, UGCG, MAPDA, PODXL2, MAGEA6, DGCR8, NEDD4L, C3orf52, DCAF4, HMBS, PPP2CA, FNBP4, STEAP3, SOSTDC1, LZTR1, TMEM247,
KEL, TMEM41A, HSD3B7, PIP4K2A, CAVIN2, SRPK1, PRSS21, NOP14, STAT5A, MAPK8IP1, PLA2G12A, ERMAP, MTREX, AMMECR1, ADGRV1, LAPTM4B, MIER2, TFB1M, PNPT1, MLLT11, PPA1, SMAP2, DYRK3, PCSK1N, KAT2A,
SLC25A4, ABCB6, MIMS2, CCT8, TOP3B, ABCF1, MYO1E, RFESD, MTERF2, THUMPD3, NOLC1, ATP6V1C1, CEP43, JMY, PTDSS2, MOB3B, OXSR1, KIAA0513, PKP3, FZD4, DEPDC7, SSB, SOHLH1, PABPC4, TANGO2,
CYB561, TSPAN13, ATP8B2, PTCD1, SLC35D4, PYCR1, ZNF358, TSR1, AEN, UBIAD1, MAPK1, TRIM44, TAL1, BET1L, TACR1, TEAD4, EPHX2, SLC25A13, SPTB, EIF2S3, IDH3A, PCOLCE, PA2G4, KIF1C, PRICKLE1,
ABCA8, SLC25A39, TC2N, METTL8, GNA11, SLC25A21, CT45A10, KCNJ8, NBPF1, RILPL1, CCNB1, DNAJC6, CTNNA1, MRTO4, ARL15, PIM2, IPO11, OAT, PLCD1, BCL2L1, FAM86B2, PPFIA3, PRKAR2B, GALNT10, STEAP1B,
ABHD14B, MON1A, DHX9, MAGEB1, MBOAT2, STAT5B, ZFTRAF1, TSKS, GEMIN4, ABCC5, MYBBP1A, RIMKLB, CT45A8, SIRAL2, PITX1, GTPBP3, CCDC74B, RAP1GAP, CD55, OR51B4, WNT3, EGFL8, TMEM63B, GSPT1, SET,
RBMX, G0S2, TPCN1, ST6GALNAC6, ST13, SGMS1, PPP1R16A, LUC7L2, SNX25, AK3, TSPAN17, SORD, ICAM5, RIC8A, SLC12A4, GFUS, BMS1, RANBP9, MAN1A1, HSPA9, HBS1L, SNAP29, NOL11, CADM2, COMMD3-BMI1,
AGAP3, SEPTIN5, SMYD2, METAP2, TUBAL3, RIPOR3, ZHX3, OSBP2, ST6GALNAC4, CPNE3, IPO4, ASTN1, LSR, XPC, KIF20B, B4GALT2, ADAMTSL4, NRDC, CEP170B, TFR2, STRIP2, ALDH1B1, KLHDC10, LRFN1, GALNT12,
ASAH2, PRAME, HIGD1A, NOTUM, DCAF6, TBL2, CA8, CITED2, NBPF6, ARHGAP39, CTDSPL, EIF3H, HIRA, PTDSS1, CRKL, SLC5A6, ANKS6, HOXB9, TNNT1, XRCC2, SHB, XAGE1A, NECTIN2, AGPAT3, ZNF778,
CPNE7, OTUD6B, EXOC2, IFITM1, DYNC2I1, TUBA3E, SERBP1, MEAK7, SCAP, SLC18B1, SLC38A5, CENPH, UCHL5, POLRMT, CUL1, IARS2, HSP90AB1, GAREM2, PGAM5, UBQLN4, RRP15, SLC37A3, ZNF485, OXNAD1, CLUH,
WSB2, DDR1, CCNH, BZW2, MYLIP, VCX3B, DHRS13, MLH1, CDYL, MFN2, TTLL12, ATP7B, KDM1A, SLC35A4, MARCKSL1, CTTN, COL18A1, TIMM10B, HIC2, SLC25A15, NUDT4, GTF2H2, ILF3, TYRO3, NFE2,
ZNF280B, NAT10, UBP1, HIP1R, POLDIP2, BAG3, SOCS2, PROS1, DNAJC5, FKBP4, TFB2M, MICALL2, SYT5, KLHL18, CDC25A, PDCD6IP, CDR2L, TBC1D3I, DUS4L-BCAP29, SLC40A1, LRRC14, FDXR, GALNTL6, STMN3, USP6NL,
PITHD1, DDX1, NAP1L4, CCT5, ABHD5, TPST2, KCNH2, ZIC2, ARHGAP22, MAP3K4, LTV1, HOXB6, BOP1, ADAMTS14, GFI1B, SMAGP, DENND1A, ZAR1, ACO1, DNTTIP2, WASL, FAM53A, MTHFD1L, TRAP1, PKN3,
PITRM1, GGT7, VDAC1, CFAP95, TMEM263, DCAF13, CYTH3, GEMIN5, SURF6, CISH, FASTKD4, BCL6B, NCKAP1, DKC1, KIAA1143, ABO, LGR4, DIPK1B, ARVCF

Study: GSE201309
